Organism: Homo sapiens
Source: Harmonizome dataset Tahoe Therapeutics Tahoe 100M Perturbation Atlas
Set type: drug perturbation
Association: gene-drug perturbation associations by differential expression of gene following drug perturbation
Measurement: gene expression by RNA-seq

Increased expression (100):
- MYH9 (myosin heavy chain 9)
- NFAT5 (nuclear factor of activated T cells 5)
- RPS2 (ribosomal protein S2)
- SLC2A3 (solute carrier family 2 member 3)
- DSPP (dentin sialophosphoprotein)
- RPS6 (ribosomal protein S6)
- PABPC1 (poly(A) binding protein cytoplasmic 1)
- MSN (moesin)
- HSP90AA1 (heat shock protein 90 alpha family class A member 1)
- HSPA8 (heat shock protein family A (Hsp70) member 8)
- PLEC (plectin)
- BCL2L1 (BCL2 like 1)
- SEPTIN9 (septin 9)
- RPL3 (ribosomal protein L3)
- H1-4 (H1.4 linker histone, cluster member)
- EZR (ezrin)
- AXIN2 (axin 2)
- MKI67 (marker of proliferation Ki-67)
- SET (SET nuclear proto-oncogene)
- LOC102724023 (glutamine amidotransferase class 1 domain containing 3B)
- HIVEP2 (HIVEP zinc finger 2)
- CENPF (centromere protein F)
- EGR1 (early growth response 1)
- YAP1 (Yes1 associated transcriptional regulator)
- ARGLU1 (arginine and glutamate rich 1)
- RPS12 (ribosomal protein S12)
- IGF2BP2 (insulin like growth factor 2 mRNA binding protein 2)
- ACTN1 (actinin alpha 1)
- RPL21 (ribosomal protein L21)
- ITPR2 (inositol 1,4,5-trisphosphate receptor type 2)
- MACF1 (microtubule actin crosslinking factor 1)
- TJP1 (tight junction protein 1)
- B4GALT5 (beta-1,4-galactosyltransferase 5)
- KRT18 (keratin 18)
- SMURF2 (SMAD specific E3 ubiquitin protein ligase 2)
- ITGA2 (integrin subunit alpha 2)
- MT2A (metallothionein 2A)
- NCEH1 (neutral cholesterol ester hydrolase 1)
- NONO (non-POU domain containing octamer binding)
- PPP1R15A (protein phosphatase 1 regulatory subunit 15A)
- NUMA1 (nuclear mitotic apparatus protein 1)
- NSMF (NMDA receptor synaptonuclear signaling and neuronal migration factor)
- WNK1 (WNK lysine deficient protein kinase 1)
- LMO7 (LIM domain 7)
- CSNK1A1 (casein kinase 1 alpha 1)
- MPRIP (myosin phosphatase Rho interacting protein)
- ZBTB38 (zinc finger and BTB domain containing 38)
- APLP2 (amyloid beta precursor like protein 2)
- EIF4G2 (eukaryotic translation initiation factor 4 gamma 2)
- BRD2 (bromodomain containing 2)
- PNN (pinin, desmosome associated protein)
- NPM1 (nucleophosmin 1)
- ANO6 (anoctamin 6)
- UACA (uveal autoantigen with coiled-coil domains and ankyrin repeats)
- SMAD3 (SMAD family member 3)
- MCC (MCC regulator of Wnt signaling pathway)
- ZSWIM6 (zinc finger SWIM-type containing 6)
- RCOR1 (REST corepressor 1)
- CLTC (clathrin heavy chain)
- LAMA4 (laminin subunit alpha 4)
- TNIP1 (TNFAIP3 interacting protein 1)
- PACSIN2 (protein kinase C and casein kinase substrate in neurons 2)
- CPNE1 (copine 1)
- YBX3 (Y-box binding protein 3)
- TGM2 (transglutaminase 2)
- TPM3 (tropomyosin 3)
- KMT2E (lysine methyltransferase 2E (inactive))
- EIF4G1 (eukaryotic translation initiation factor 4 gamma 1)
- MAN1A1 (mannosidase alpha class 1A member 1)
- HUWE1 (HECT, UBA and WWE domain containing E3 ubiquitin protein ligase 1)
- EEF1A1 (eukaryotic translation elongation factor 1 alpha 1)
- SAMD4A (sterile alpha motif domain containing 4A)
- KTN1 (kinectin 1)
- PSME4 (proteasome activator subunit 4)
- PRPF8 (pre-mRNA processing factor 8)
- ITPRID2 (ITPR interacting domain containing 2)
- ASAP1 (ArfGAP with SH3 domain, ankyrin repeat and PH domain 1)
- RPS18 (ribosomal protein S18)
- RPL7 (ribosomal protein L7)
- RBP1 (retinol binding protein 1)
- CCNL1 (cyclin L1)
- H1-5 (H1.5 linker histone, cluster member)
- SRSF4 (serine and arginine rich splicing factor 4)
- RPS3 (ribosomal protein S3)
- LUC7L3 (LUC7 like 3 pre-mRNA splicing factor)
- ZEB1 (zinc finger E-box binding homeobox 1)
- RPL19 (ribosomal protein L19)
- AFAP1L2 (actin filament associated protein 1 like 2)
- TMF1 (TATA element modulatory factor 1)
- CALM2 (calmodulin 2)
- MYO10 (myosin X)
- EIF5 (eukaryotic translation initiation factor 5)
- DDX39B (DExD-box helicase 39B)
- VMP1 (vacuole membrane protein 1)
- TPX2 (TPX2 microtubule nucleation factor)
- ADAM17 (ADAM metallopeptidase domain 17)
- SMC1A (structural maintenance of chromosomes 1A)
- ANLN (anillin, actin binding protein)
- HNRNPA1 (heterogeneous nuclear ribonucleoprotein A1)
- BCAR3 (BCAR3 adaptor protein, NSP family member)

Decreased expression (100):
ROBO2, NKD1, CDH13, MAML2, RPS27A, POLR2A, ENO1, TMSB10, HSPA5, NAV2, UBC, AHNAK, RPL35A, RUNX1, CANX, PDE4D, SCD, PTPRN2, VIM, PERP, CDKAL1, ZBTB20, RPL23, CDK6, SKAP1,
PCBP2, PGK1, ADGRL2, SPDYA, BIRC6, ZMYND8, DDX17, ROBO1, HMGB1, GMDS, SLC25A36, MYCBP2, EEF2, ANXA2, TMEM123, VOPP1, KRT8, SEMA3A, LDHA, KIZ, FTH1, TAS2R14, HSP90B1, VDAC1, AOPEP,
RPS24, HMGA1, ANKRD28, WDFY2, HSPD1, NPAS2, CCND1, MED13, PHLDA1, CMIP, SLC1A5, GRIK5, CD46, TRMT11, RERE, ZKSCAN1, KPNB1, FUT8, NUDT4, IGF1R, ETNK1, HDAC8, SEC31A, GRIN2B, GNAS,
YWHAE, TPM4, NF1, BTG1, EEPD1, ITGB4, ZNF638, HDAC4, AP3B1, COPB2, ARL6IP1, IARS1, KDM3A, TNS3, ANO1, RPLP1, HDLBP, GLG1, ARHGAP12, GCC2, EIF2S3, UGGT2, UBB, GNPDA1, OSBPL3

Gene list: Anethole trithione_SW480
Anethole trithione perturbation in SW480 cell line (Tahoe Therapeutics)
